CPC014 NPC 24H-BRD-K04923131-10.0
Homo sapiens, Enrichr library LINCS L1000 Chem Pert

Set type: genes differentially expressed after treatment with a drug or compound
Resource: https://clue.io/

Up-regulated or higher (57):
- ABCA1 (ATP binding cassette subfamily A member 1)
- ACO2 (aconitase 2)
- ADH5 (alcohol dehydrogenase 5 (class III), chi polypeptide)
- AHCYL2 (adenosylhomocysteinase like 2)
- ALDH3B1 (aldehyde dehydrogenase 3 family member B1)
- AP1M2 (adaptor related protein complex 1 subunit mu 2)
- ARID5A (AT-rich interaction domain 5A)
- ASRGL1 (asparaginase and isoaspartyl peptidase 1)
- ASS1 (argininosuccinate synthase 1)
- BRAP (BRCA1 associated protein)
- BRD3OS (BRD3 opposite strand)
- BTF3P11 (basic transcription factor 3 pseudogene 11)
- CD40 (CD40 molecule)
- CDHR1 (cadherin related family member 1)
- COL8A2 (collagen type VIII alpha 2 chain)
- CPA4 (carboxypeptidase A4)
- CRELD2 (CRELD disulfide isomerase 2)
- CROCC (ciliary rootlet coiled-coil, rootletin)
- CRTC3 (CREB regulated transcription coactivator 3)
- CRY2 (cryptochrome circadian regulator 2)
- CTRB2 (chymotrypsinogen B2)
- CYP2W1 (cytochrome P450 family 2 subfamily W member 1)
- DNAJB2 (DnaJ heat shock protein family (Hsp40) member B2)
- DRD2 (dopamine receptor D2)
- DTNB (dystrobrevin beta)
- DYNC2LI1 (dynein cytoplasmic 2 light intermediate chain 1)
- ERLIN1 (ER lipid raft associated 1)
- ETF1 (eukaryotic translation termination factor 1)
- GAR1 (GAR1 ribonucleoprotein)
- GRID2 (glutamate ionotropic receptor delta type subunit 2)
- GTF2H2B (general transcription factor IIH subunit 2B (pseudogene))
- IFNA2 (interferon alpha 2)
- ITCH (itchy E3 ubiquitin protein ligase)
- KIF15 (kinesin family member 15)
- MLN (motilin)
- MVB12B (multivesicular body subunit 12B)
- NFIB (nuclear factor I B)
- NFX1 (nuclear transcription factor, X-box binding 1)
- NHLRC2 (NHL repeat containing 2)
- NR0B2 (nuclear receptor subfamily 0 group B member 2)
- OGT (O-linked N-acetylglucosamine (GlcNAc) transferase)
- OSM (oncostatin M)
- OTUB1 (OTU deubiquitinase, ubiquitin aldehyde binding 1)
- PHKA1 (phosphorylase kinase regulatory subunit alpha 1)
- PRKAG2 (protein kinase AMP-activated non-catalytic subunit gamma 2)
- PTMA (prothymosin alpha)
- RASA1 (RAS p21 protein activator 1)
- RBM15B (RNA binding motif protein 15B)
- RRP8 (ribosomal RNA processing 8)
- SMYD3 (SET and MYND domain containing 3)
- SNCA (synuclein alpha)
- THAP11 (THAP domain containing 11)
- TM4SF1 (transmembrane 4 L six family member 1)
- TOX4 (TOX high mobility group box family member 4)
- USP15 (ubiquitin specific peptidase 15)
- VIPAS39 (VPS33B interacting protein, apical-basolateral polarity regulator, spe-39 homolog)
- ZNF451 (zinc finger protein 451)

Down-regulated or lower (77):
- ACKR4 (atypical chemokine receptor 4)
- ADSS2 (adenylosuccinate synthase 2)
- AGO1 (argonaute RISC component 1)
- AKT1 (AKT serine/threonine kinase 1)
- ALDH9A1 (aldehyde dehydrogenase 9 family member A1)
- ALDOA (aldolase, fructose-bisphosphate A)
- ALX3 (ALX homeobox 3)
- AMACR (alpha-methylacyl-CoA racemase)
- ANGEL2 (angel homolog 2)
- ANK1 (ankyrin 1)
- AOAH (acyloxyacyl hydrolase)
- ARHGAP28 (Rho GTPase activating protein 28)
- ARHGAP33 (Rho GTPase activating protein 33)
- ASB8 (ankyrin repeat and SOCS box containing 8)
- ASPH (aspartate beta-hydroxylase)
- ATP6V1C1 (ATPase H+ transporting V1 subunit C1)
- ATXN2L (ataxin 2 like)
- AUP1 (AUP1 lipid droplet regulating VLDL assembly factor)
- BHLHE40 (basic helix-loop-helix family member e40)
- BIRC2 (baculoviral IAP repeat containing 2)
- BLCAP (BLCAP apoptosis inducing factor)
- C1RL (complement C1r subcomponent like)
- C2CD2L (C2CD2 like)
- CA12 (carbonic anhydrase 12)
- CA4 (carbonic anhydrase 4)
- CALM1 (calmodulin 1)
- CAPN10 (calpain 10)
- CASP1 (caspase 1)
- CD164 (CD164 molecule)
- CD6 (CD6 molecule)
- CD7 (CD7 molecule)
- CDKN2D (cyclin dependent kinase inhibitor 2D)
- CHPF2 (chondroitin polymerizing factor 2)
- CLEC1B (C-type lectin domain family 1 member B)
- CNTLN (centlein)
- CORO1A (coronin 1A)
- DDIT4 (DNA damage inducible transcript 4)
- DMPK (DM1 protein kinase)
- DNAH3 (dynein axonemal heavy chain 3)
- DNAH6 (dynein axonemal heavy chain 6)
- DNAJC22 (DnaJ heat shock protein family (Hsp40) member C22)
- EGFR (epidermal growth factor receptor)
- EPS8 (EGFR pathway substrate 8, signaling adaptor)
- ESRRA (estrogen related receptor alpha)
- ESYT1 (extended synaptotagmin 1)
- FAM149B1 (family with sequence similarity 149 member B1)
- FASTKD1 (FASTK mitochondrial RNA regulator 1)
- GDPD5 (glycerophosphodiester phosphodiesterase domain containing 5)
- GGA1 (golgi associated, gamma adaptin ear containing, ARF binding protein 1)
- GNAI2 (G protein subunit alpha i2)
- GPLD1 (glycosylphosphatidylinositol specific phospholipase D1)
- GTF2H3 (general transcription factor IIH subunit 3)
- GULP1 (GULP PTB domain containing engulfment adaptor 1)
- HDAC6 (histone deacetylase 6)
- IFNA14 (interferon alpha 14)
- IGFBP1 (insulin like growth factor binding protein 1)
- ITGB3 (integrin subunit beta 3)
- KIFBP (kinesin family binding protein)
- LCOR (ligand dependent nuclear receptor corepressor)
- LGALS3BP (galectin 3 binding protein)
- LSR (lipolysis stimulated lipoprotein receptor)
- MEST (mesoderm specific transcript)
- NAXD (NAD(P)HX dehydratase)
- NPBWR2 (neuropeptides B and W receptor 2)
- NPR2 (natriuretic peptide receptor 2)
- NR2F6 (nuclear receptor subfamily 2 group F member 6)
- PMP22 (peripheral myelin protein 22)
- PMPCA (peptidase, mitochondrial processing subunit alpha)
- PNLIPRP2 (pancreatic lipase related protein 2 (gene/pseudogene))
- POP4 (POP4 ribonuclease P/MRP subunit)
- PPP4C (protein phosphatase 4 catalytic subunit)
- PSMB10 (proteasome 20S subunit beta 10)
- RARB (retinoic acid receptor beta)
- SPAG7 (sperm associated antigen 7)
- ST3GAL6 (ST3 beta-galactoside alpha-2,3-sialyltransferase 6)
- STX4 (syntaxin 4)
- TOP2A (DNA topoisomerase II alpha)
